# GSE175920 4 V 2 NMDA MOUSE

Organism: Mus musculus
Source: Enrichr library RummaGEO DrugPerturbations 2025
Set type: genes differentially expressed after treatment with a drug or compound
Resource: https://rummageo.com/

Up-regulated or higher (94):
Amigo3 Amotl2 Aoc2 Arl4d Btg1 Btg2 Cbx4 Ccn1 Ccnl1 Ccno Cdkn1a Chka Coq10b Dipk2a Dnajb1 Dnajb9 Dusp1 Dusp5 Dusp6 Egr1 Egr2 Egr3 Egr4 Emd Errfi1
Esyt1 Erf Etv3 Fbxo33 Fos Fosb Fosl1 Frat2 Gadd45b Gadd45g Gpr171 Gpr19 Hic1 Hspa14 Hspa5 Ier2 Ier5 Irf2bp2 Irf2bpl Irs2 Jun Junb Kdm6b Klf16 Klf5
Klf6 Lysmd3 Maff Magel2 Mcl1 Mex3b Mideas Mknk2 Msantd7 Nfkbiz Noct Arc Npas4 Nr4a1 Ovca2 Pcdh8 Peg10 Per1 Pim3 Plk2 Plk3 Ppp1r15a Ptbp1 Ptma Ptp4a1
Rbm3 Rnd3 Rpl22l1 Rps27a Rtl5 Sertad2 Siah2 Sik1 Slc38a6 Sox4 Srf Srsf5 Stil Taf7 Thbs1 Tiparp Trib1 Unc45a Zbtb10

Down-regulated or lower (19):
- Ctu1 (cytosolic thiouridylase subunit 1)
- Dyrk3 (dual-specificity tyrosine phosphorylation regulated kinase 3)
- Etaa1 (Ewing tumor-associated antigen 1)
- Exo5 (exonuclease 5)
- Lig4 (ligase IV, DNA, ATP-dependent)
- Sstr3 (somatostatin receptor 3)
- Zbtb43 (zinc finger and BTB domain containing 43)
- Zfp128 (zinc finger protein 128)
- Zfp287 (zinc finger protein 287)
- Zfp319 (zinc finger protein 319)
- Zfp329 (zinc finger protein 329)
- Zfp41 (zinc finger protein 41)
- Zfp507 (zinc finger protein 507)
- Zfp553 (zinc finger protein 553)
- Zkscan14 (zinc finger with KRAB and SCAN domains 14)
- Zkscan4 (zinc finger with KRAB and SCAN domains 4)
- Zkscan8 (zinc finger with KRAB and SCAN domains 8)
- Zscan2 (zinc finger and SCAN domain containing 2)
- Zscan22 (zinc finger and SCAN domain containing 22)

Study: GSE175920
